# Dobutamine-43 mg/kg in Saline-Rat-Heart-5d

Organism: Rattus norvegicus
Source: Enrichr library DrugMatrix
Set type: genes differentially expressed in rat or human cells and tissues after a compound
Resource: https://ntp.niehs.nih.gov/drugmatrix/

Up-regulated or higher (304):
Abcc1, Abcc3, Abcf1, Abi3bp, Acadm, Acadvl, Acly, Acsl1, Acta1, Acta2, Actn2, Actr6, Adora3, Akr1a1, Alas1, Alox15, Anapc11, Anapc2, Anxa1, Anxa5, Aoc3, Apobec1, Apoe, Aqp7, Araf,
Arhgap21, Atp1b1, Atp2b1, Atp5f1d, Atp5mf, Bgn, Bhlhe41, Brd2, Bri3, Bsg, Btf3, C1qb, C1qc, Cacna2d1, Cand1, Capg, Casq2, Cav3, Cavin3, Ccdc80, Ccl6, Ccn2, Ccn3, Ccng1, Cd14,
Cd63, Cdc50a, Cdh13, Chpf, Cidea, Clec4a3, Clic5, Clu, Cnn1, Cnp, Col14a1, Col1a1, Col4a5, Col5a1, Col6a1, Col6a3, Copb2, Cops9, Copz1, Cox7a2l, Cpd, Cpt2, Crat, Cryab, Crym,
Csrp1, Csrp3, Ctnnal1, Ctss, Cxxc5, Cyp8b1, Dcakd, Dcn, Degs1, Depp1, Dgkg, Dlat, Dnpep, Dus1l, Dync1li2, Dynll1, Ece1, Eef1b2, Eef1g, Eef2, Ehd4, Eif4e2, Eln, Fads3, Fbln2,
Fbn1, Fgf9, Fgl2, Fhl1, Fibin, Flna, Fndc1, Gask1b, Gda, Gem, Ggh, Gmpr, Gnao1, Gnb1, Got2, Gpnmb, Gpx3, Gpx8, Grn, Gspt1, Habp4, Hadhb, Hcfc1r1, Herpud1, Hip1,
Hmgn1, Hnrnpk, Hpn, Hspa8, Hspb6, Hspb7, Hspb8, Htra1, Htra3, Ifngr1, Igfbp5, Ilk, Impa1, Inhbe, Ip6k1, Itga8, Itgb1, Itgb1bp2, Itgbl1, Jtb, Kcna2, Kcnt1, Kdelr2, Kdelr3, Kiaa1755,
Klc1, Klhl41, Pnp, Lamb1, Ldha, Ldhal1, Lgals1, Lgals3, Lhfpl6, Lix1l, LOC100125365, Loxl1, Lrp1, Lsp1, Ltbp2, Lyz2, Map2k5, Mfap5, Mfge8, Mgp, Mrps14, Msrb1, Mtx2, Mxd4, Myadm,
Mybpc3, Myh11, Myh9, Ndrg4, Ndufb10, Nedd4, Nfib, Nipsnap1, Nisch, Nlgn2, Npc2, Npm1, Nrbp2, Nsa2, P4hb, Pcolce, Pdlim3, Pdp1, Pgam1, Pgk1, Phlda3, Pitpnb, Pla2g5, Plcd3, Plec,
Pln, Plod2, Pmp22, Pofut2, Postn, Prkag2, Prkd3, Prph, Psma2, Psmb3, Psmd11, Ptgis, Ptgr1, Rack1, Ran, Rarres2, Rbp1, Rcn3, Rhoc, Rnase4, Rnaset2, Rnf10, Rom1, Rpl10, Rpl10a,
Rpl12, Rpl21, Rpl23, Rpl29, Rpl32, Rpl35a, Rpl39, Rps10, Rps11, Rps15, Rps17, Rps19, Rps3a, Rps5, Rps6, Rpsa, RT1-Da, RT1-DMb, Rtn4, S100a4, Scn7a, Sdf4, Selenop, Septin2, Serf2,
Serping1, Serpinh1, Sert1, Sfrp2, Slc2a4, Slc4a3, Sln, Slpi, Smad5, Smim7, Smpd1, Sp4, Sparc, Spcs3, Spp1, Stard10, Sulf2, Sytl2, Tagln, Tceal9, Tfrc, Tgfb3, Tgm2, Thbs4, Timp2,
Tln1, Tmed2, Tmed9, Tmem43, Tnc, Tnip1, Tnni3, Tpm1, Tpm2, Tpt1, Trak2, Tsc22d1, Tuba1b, Tubb4b, Tyrobp, Ucp1, Unc93b1, Use1, Uso1, Vim, Vkorc1, Vwf, Wbp2, Wdr1, Wipf1,
Wsb2, Ybx1, Ywhah, Zfp36l1

Down-regulated or lower (296):
Abra, Acaa2, Acad8, Acadl, Acads, Acat1, Acot13, Adamts1, Adprhl1, Agl, Auh, Agrn, Akt1, Aldh6a1, Alpk3, Amfr, Ankrd10, Ankrd13c, Apln, Apoo, Arf4, Arf5, Arl2bp, Arl8b, Atad1,
Atf3, Atg16l1, Atp5f1c, Atp5mc1, Atp5mc2, Atp5mc3, Atp5pb, Atp5po, Babam2, Bag2, Bag3, Baiap2, Bckdhb, Bmal1, Btg2, Bzw2, C13h1orf115, C1h19orf81, C1qbp, Ca14, Calm3, Cav1, Cavin1, Ccdc141, Ccl5,
Ccnd2, Cd36, Cd74, Cdc45, Chchd3, Chpt1, Churc1, Cisd1, Ckm, Clcn1, Clpx, Clybl, Cmbl, Coa5, Col4a1, Coq10a, Coq7, Cox10, Cox5a, Cox6a2, Cox8b, Cpt1b, Cs, Dab2ip, Ddc,
Ddx39a, Dhrs11, Dhrs7c, Dmrt2, Dnajc8, Doc2g, Dsp, Dusp7, Echdc2, Echs1, Efnb3, Egln1, Ehd2, Eif2s3, Ephx2, Esam, Esd, Etfb, Fabp4, Fam111a, Fbh1, Fcf1, Fech, Fermt2, Fh,
Fhl2, Fos, Fth1, Gadd45a, Gfm1, Glul, Gnpat, Gpc1, Gpihbp1, Gstp1, Gtf2h5, Gzf1, Hand1, Hao2, Hbs1l, Hibadh, Hip1r, Hmga2, Hprt1, Hrc, Hspa5, Hspe1, Ibsp, Id1, Ifrd1,
Ift81, Immt, Inha, Inpp5a, Inpp5f, Ivd, Kgd4, Kiaa1191, Klf4, Kmt2b, Kmt5a, Laptm4b, Ldhb, Lmcd1, Lmod2, LOC100910973, LOC690109, Lypla2, Macrod1, Maf1, Man1c1, Mavs, Mcee, Mdh2, Me1,
Med1, Mfn2, Mgat3, Micos10, Miga2, Mlip, Mlycd, Mpc1, Mrpl15, Mrpl16, Mrpl28, Mrpl41, Mrps16, Mrps24, Mtpn, Mylk3, Mypn, Napa, Ndufa3, Ndufa5, Ndufaf8, Ndufb11, Ndufb5, Ndufb7, Ndufs2,
Ndufv2, Nme2, Nnt, Nudt3, Nudt4, Osbpl9, Pabir1, Pacc1, Palm2akap2, Park7, Pccb, Pck1, Pcmtd2, Pdcd6, Pde4b, Pdk4, Penk, Pgap6, Phb2, Phlda1, Phospho1, Pkdcc, Pnrc1, Popdc2, Ppa1,
Ppfibp1, Ppp1cb, Ppp2ca, Prdx2, Prodh1, Prp2, Psma5, Psma6, Psmb7, Psmc5, Psmd13, Psme1, Ptgr2, Pxmp2, Pyroxd2, Qki, Raly, Rapgef5, Rbis, Rbm18, Rcan2, Retreg1, RGD1561181, Rgs5, Rock2,
Rps20, Rps8, Rrad, Rtl8a, S100a1, S100a9, Samm50, Sdhb, Sdhd, Selenow, Sh2b1, Sh3bgr, Slc25a3, Slc25a4, Slc38a2, Slc4a1ap, Slc6a8, Snrnp27, Snx3, Sod1, Sod2, Sorbs1, Sox18, Spink8, Sptbn1,
St3gal6, Stard7, Stat3, Sub1, Sumo3, Swi5, Sypl1, Tacr1, Taf4, Tbpl1, Tcea3, Tcf4, Tcp11l2, Timm17a, Timm21, Tjp1, Tle5, Tmcc2, Tmem126a, Tmem134, Tmem256, Tmem38a, Tmem65, Tmem82, Tnni3k,
Tnnt2, Tomm22, Top1, Tspan3, Txnip, Ube2b, Ube2g2, Ube2j2, Ugp2, Uqcrc2, Uqcrh, Urod, Usp28, Usp5, Vcf1, Vdac2, Vdac3, Vegfa, Xirp1, Zfand6, Zfp330
